PAPLN
Homo sapiens, Harmonizome dataset CM4AI KOLF21J CRISPRi Gene Perturbation Atlas

papilin, proteoglycan like sulfated glycoprotein (NCBI Entrez Gene Database, 89932)

Set type: gene perturbation
Association: gene-gene perturbation associations by differential expression of gene A following perturbation of gene B
Measurement: gene expression by RNA-seq

Increased expression (254):
ART1, IL33, HHIPL2, GPR62, GPR61, SHOX2, SMYD1, ANKRD61, SLC22A8, CXCL1, CD5, CALR3, UTS2R, TRIM10, CD248, COPZ2, QRFP, AANAT, SFTA2, KASH5, AMPD1, OR56A4, HAMP, SLC37A2, BFSP2,
GGN, SIX3, FGL1, CYP2E1, SRMS, TSGA13, FGF21, AKR1C2, BTK, BSND, MS4A4A, IL22RA1, SLC26A1, SLC46A2, ENPEP, PDYN, PRODH2, SPDYE4, MISP, LGALS2, TAS2R13, AVP, ASGR2, OR2B11, NMUR1,
CLCF1, ABCA8, DLL4, DPEP2, SLC25A41, PAX5, SSMEM1, PAEP, TNFSF18, PTGFR, GNAT3, SMIM5, FGF7, CD93, COXFA4L3, CEACAM3, MYZAP, PROZ, TREX2, SPATA22, LY6H, OR7D2, SYT15, DLK2, PDF,
FRG2C, VSIR, SPMAP2L, SPMAP2, SPEGNB, REELD1, LY6L, CCDC198, TMEM271, SMIM38, CCDC9B, ASIC3, SPDYC, SVEP1, PCDHA7, IL12RB1, ATP13A4, MS4A6E, PIGR, SRPX2, GJA9, CCDC116, CFAP99, TUBA3E, ZBTB16,
PIWIL3, CREB3L3, PRRT4, KLRF1, RNF113B, BHLHA9, MSX2, LDHAL6B, MAL, TMEM212, KRT17, FATE1, ASAH2, GRK1, WFDC6, PSKH2, IFNL4, BCO1, CLCNKA, DHH, PTPN7, OCM, TCEA3, APOL3, PRR35,
HCRT, PMP2, MC5R, VAX2, PAGE2B, CERCAM, FNDC9, LRRC46, MLC1, CCL27, KCNK7, TMPRSS13, OR52N1, TEX38, CHRDL2, NEUROD2, NRGN, POU4F2, GALP, CASQ1, CPN2, WFDC11, CNGB1, MEIG1, SRD5A2,
RASA4, CLEC1A, SNTN, SLC6A20, MMP13, GSTA1, NOBOX, SIGLEC16, TMEM215, IL37, STOML3, PSG8, TP63, PIRT, AOC2, YPEL4, LIMA1, SECISBP2, SULT1A2, C22orf39, S100A16, DENND4A, ETFBKMT, CD44, LRIF1,
PLA2G6, GKAP1, MGAT1, SYT4, PITX2, IVD, AAMDC, PER3, TBC1D1, PASK, DMXL1, TSPAN12, THRA, MTFMT, ALDH3B1, C17orf78, SPEF2, CHRNA4, GSTM2, ZFP62, CAMK2A, KLF5, NBPF8, NOXO1, DNAI2,
BRICD5, MUCL3, CXCL13, OR10A2, GPRC5A, PCDH18, COX16, TCF7L1, FCGR2A, RGS11, TTC16, REN, UBL3, C15orf61, HMG20B, TDRP, TSLIG2, ARLN, TTC38, PRMT3, GTF2H2C, POMK, BZW2, RIMKLA, TIPARP,
REPS2, POLR1B, CYP4A22, KIAA0232, HPDL, ZNF154, C12orf57, MEGF9, ELP1, IER3, ZNF891, HEATR5A, VAC14, ZMAT4, TLNRD1, GPHN, DDX21, LRRC1, CASP9, PARG, RING1, TXN2, ELAVL1, MANSC4, UBE2D3,
NIN, RNF41, CD40, MRPS18A

Decreased expression (125):
GCNT7, ADSS1, PEX11A, HCLS1, CYP39A1, TAS2R30, BTBD16, AGTR1, CAPN9, WFDC10A, CD226, CYCS, UTS2, NDRG1, PON1, NOD2, SH2D6, CIITA, MAG, PTGER3, DLX4, GNRHR, CFAP73, ENTPD3, ZCCHC12,
PPP1R27, AKR7A3, FBXL22, CEL, MAB21L1, SERPINB3, PTCH2, CTXN2, SMIM45, MAK, TMEM8B, KREMEN2, AHCTF1, ZNG1C, ZNF644, MAP6D1, PYDC1, TULP2, CEBPB, CERS4, SYT9, MRAS, PPP5C, NHEJ1, COA6,
HAUS1, RORB, CLMB, PRRX2, PCDHB15, POU2AF3, LRRC66, NR3C2, LONRF2, KIAA1549, SSC5D, ACTA1, WNT4, RGPD5, RPL30, PEPD, ST8SIA2, TRMT10C, TACC1, GNB4, SYTL3, NCAN, CSAG3, C1QTNF1, CIART,
SMCO2, SAXO4, MROH6, COL25A1, CXCL6, COX6B2, AGAP6, GPHA2, RDH16, PRDM14, H2BC26, PODXL, GRM1, H4C5, VPS26C, PEG10, SREBF2, TLN1, FAM219A, KCNQ4, ZNF431, YTHDC2, RBMXL1, MAP3K5, SNTG1,
COXFA4, CYB5A, INSIG2, GPX2, CHODL, CXorf38, PTPRG, PDCD11, PRRC1, ZNF707, TBC1D10B, CBR3, CRYBB1, ZNF517, PSMD12, CPVL, PARS2, DHX32, DOCK1, ARMCX4, MRPS12, BBC3, DCUN1D4, PYGL, ARGLU1
